Organism: Homo sapiens
Source: Enrichr library LINCS L1000 Chem Pert
Set type: genes differentially expressed after treatment with a drug or compound
Resource: https://clue.io/

Up-regulated or higher (71):
GTF2E1 PYGL ZKSCAN4 DOCK6 BABAM2 HLA-G PLCE1 CAPN9 ASRGL1 ZBTB24 IKBKB TNFRSF25 F3 DGUOK ANXA2P1 TCF12 CHCHD7 ADSL CCND2 COX7C CHERP LHCGR TP53AIP1 TBC1D1 KBTBD11
ATP6V0A1 EXT1 ANGEL2 RASGRP2 MICOS10P1 APOOL FOXJ1 GRK6 MAPRE3 TGFB2 PTMA HUS1 DECR2 CHRNA2 H4C3 NCAM1 C1QL1 COCH GLO1 COPZ1 NOS2 CD3E DICER1 TSSK2 AFF1
ANXA2P2 IGF2R BBIP1 AP2B1 CYP1A2 EIF4G2 ALDH8A1 PRPSAP2 NEU2 NOTCH2 KYAT3 GABRP PRAMEF11 IDH3G CPA2 OGT IL22RA1 EPS8L2 CBLL1 ANGPT2 ZNF512B

Down-regulated or lower (144):
- ABCF1 (ATP binding cassette subfamily F member 1)
- ACAA1 (acetyl-CoA acyltransferase 1)
- ACO2 (aconitase 2)
- ACTN2 (actinin alpha 2)
- ADAM10 (ADAM metallopeptidase domain 10)
- ADAMTS7 (ADAM metallopeptidase with thrombospondin type 1 motif 7)
- ADCK2 (aarF domain containing kinase 2)
- AGRP (agouti related neuropeptide)
- AICDA (activation induced cytidine deaminase)
- AKAP13 (A-kinase anchoring protein 13)
- ALOX12 (arachidonate 12-lipoxygenase, 12S type)
- ALX3 (ALX homeobox 3)
- AMACR (alpha-methylacyl-CoA racemase)
- AMDHD2 (amidohydrolase domain containing 2)
- ANGPTL2 (angiopoietin like 2)
- ANO1 (anoctamin 1)
- ANO10 (anoctamin 10)
- ANO2 (anoctamin 2)
- APEH (acylaminoacyl-peptide hydrolase)
- ARHGAP25 (Rho GTPase activating protein 25)
- ARHGAP28 (Rho GTPase activating protein 28)
- ARID5B (AT-rich interaction domain 5B)
- ARL1 (ARF like GTPase 1)
- ARPC2 (actin related protein 2/3 complex subunit 2)
- ASIC2 (acid sensing ion channel subunit 2)
- ASMT (acetylserotonin O-methyltransferase)
- ATP6V1C1 (ATPase H+ transporting V1 subunit C1)
- AUH (AU RNA binding methylglutaconyl-CoA hydratase)
- AURKA (aurora kinase A)
- BAD (BCL2 associated agonist of cell death)
- BATF (basic leucine zipper ATF-like transcription factor)
- BCAT2 (branched chain amino acid transaminase 2)
- BIN3-IT1 (BIN3 intronic transcript 1)
- BNC2 (basonuclin zinc finger protein 2)
- BNIP3L (BCL2 interacting protein 3 like)
- CA12 (carbonic anhydrase 12)
- CA4 (carbonic anhydrase 4)
- CACNB1 (calcium voltage-gated channel auxiliary subunit beta 1)
- CALCA (calcitonin related polypeptide alpha)
- CALML5 (calmodulin like 5)
- CALU (calumenin)
- CARMIL1 (capping protein regulator and myosin 1 linker 1)
- CASP3 (caspase 3)
- CCDC93 (CCC complex scaffolding subunit CCDC93)
- CCHCR1 (coiled-coil alpha-helical rod protein 1)
- CCND3 (cyclin D3)
- CCT8 (chaperonin containing TCP1 subunit 8)
- CD180 (CD180 molecule)
- CDKL5 (cyclin dependent kinase like 5)
- CHIC2 (cysteine rich hydrophobic domain 2)
- CLEC16A (C-type lectin domain containing 16A)
- COL8A1 (collagen type VIII alpha 1 chain)
- COPS7A (COP9 signalosome subunit 7A)
- COPZ2 (coat protein complex I subunit zeta 2)
- CREBZF (CREB/ATF bZIP transcription factor)
- CRIM1 (cysteine rich transmembrane BMP regulator 1)
- CTF1 (cardiotrophin 1)
- CYP27B1 (cytochrome P450 family 27 subfamily B member 1)
- CYP3A5 (cytochrome P450 family 3 subfamily A member 5)
- DAAM1 (dishevelled associated activator of morphogenesis 1)
- DCAF8 (DDB1 and CUL4 associated factor 8)
- DEGS1 (delta 4-desaturase, sphingolipid 1)
- DEPDC5 (DEP domain containing 5, GATOR1 subcomplex subunit)
- DHRS2 (dehydrogenase/reductase 2)
- DMAC2L (distal membrane arm assembly component 2 like)
- DNAJA3 (DnaJ heat shock protein family (Hsp40) member A3)
- DNAJC4 (DnaJ heat shock protein family (Hsp40) member C4)
- DNALI1 (dynein axonemal light intermediate chain 1)
- DOK5 (docking protein 5)
- DPYSL3 (dihydropyrimidinase like 3)
- DSG2 (desmoglein 2)
- EED (embryonic ectoderm development)
- EHMT1 (euchromatic histone lysine methyltransferase 1)
- EIF4A1 (eukaryotic translation initiation factor 4A1)
- EML3 (EMAP like 3)
- ENTREP3 (endosomal transmembrane epsin interactor 3)
- EPO (erythropoietin)
- EXOSC5 (exosome component 5)
- FAM149B1 (family with sequence similarity 149 member B1)
- FFAR3 (free fatty acid receptor 3)
- FGFR2 (fibroblast growth factor receptor 2)
- FKBP4 (FKBP prolyl isomerase 4)
- FOXC2 (forkhead box C2)
- FTCD (formimidoyltransferase cyclodeaminase)
- GJB1 (gap junction protein beta 1)
- GK (glycerol kinase)
- GLYR1 (glyoxylate reductase 1 homolog)
- GNA12 (G protein subunit alpha 12)
- GRB10 (growth factor receptor bound protein 10)
- GRIK1 (glutamate ionotropic receptor kainate type subunit 1)
- GRIN2C (glutamate ionotropic receptor NMDA type subunit 2C)
- GYS1 (glycogen synthase 1)
- HAND2 (heart and neural crest derivatives expressed 2)
- HBS1L (HBS1 like translational GTPase)
- HCG4B (HLA complex group 4B)
- HDAC6 (histone deacetylase 6)
- HFE (homeostatic iron regulator)
- HLA-E (major histocompatibility complex, class I, E)
- HR (HR lysine demethylase and nuclear receptor corepressor)
- HROB (homologous recombination factor with OB-fold)
- ICAM3 (intercellular adhesion molecule 3)
- IFNA2 (interferon alpha 2)
- IGF2R (insulin like growth factor 2 receptor)
- IGL (immunoglobulin lambda locus)
- INPP1 (inositol polyphosphate-1-phosphatase)
- IQGAP1 (IQ motif containing GTPase activating protein 1)
- JADE2 (jade family PHD finger 2)
- JMJD6 (jumonji domain containing 6, arginine demethylase and lysine hydroxylase)
- JPT2 (Jupiter microtubule associated homolog 2)
- KHDC4 (KH domain containing 4, pre-mRNA splicing factor)
- KIF5C (kinesin family member 5C)
- KLF9 (KLF transcription factor 9)
- KLHL21 (kelch like family member 21)
- LHX1 (LIM homeobox 1)
- LIPA (lipase A, lysosomal acid type)
- MAP2K5 (mitogen-activated protein kinase kinase 5)
- METRN (meteorin, glial cell differentiation regulator)
- NMT1 (N-myristoyltransferase 1)
- NNT (nicotinamide nucleotide transhydrogenase)
- NOS3 (nitric oxide synthase 3)
- NPEPL1 (aminopeptidase like 1)
- NRG1 (neuregulin 1)
- OXA1L (OXA1L mitochondrial inner membrane insertase)
- OXSR1 (oxidative stress responsive kinase 1)
- PPIL2 (peptidylprolyl isomerase like 2)
- PSMD10 (proteasome 26S subunit, non-ATPase 10)
- PSMD2 (proteasome 26S subunit ubiquitin receptor, non-ATPase 2)
- PTK2B (protein tyrosine kinase 2 beta)
- PUM2 (pumilio RNA binding family member 2)
- RAB3GAP1 (RAB3 GTPase activating protein catalytic subunit 1)
- RECK (reversion inducing cysteine rich protein with kazal motifs)
- REEP5 (receptor accessory protein 5)
- RPN1 (ribophorin I)
- SGCB (sarcoglycan beta)
- SH3BP5 (SH3 domain binding protein 5)
- SMNDC1 (survival motor neuron domain containing 1)
- SORBS3 (sorbin and SH3 domain containing 3)
- SPAG7 (sperm associated antigen 7)
- STAT3 (signal transducer and activator of transcription 3)
- STAT5B (signal transducer and activator of transcription 5B)
- SYPL1 (synaptophysin like 1)
- TMCO1 (transmembrane and coiled-coil domains 1)
- TP53BP1 (tumor protein p53 binding protein 1)
- TWF2 (twinfilin actin binding protein 2)

Gene list: CPC013 HT29 6H-hy-11009-10.0
